# MCF7 ALTRETAMINE 1ΜM 24H

Organism: Homo sapiens
Source: Enrichr library Sciplex Drug Perturbation Signatures 2025
Set type: genes differentially expressed after treatment with a drug or compound
Resource: https://jaspar.elixir.no/

Up-regulated or higher (497):
CTSD CYBA TMEM184C VPS45 MALRD1 TRERF1 SLC9A1 TAOK1 PAFAH1B3 THBS1 MAST4 LLGL2 NPTN WDR20 PATJ CREBBP RPL23 RPL19 CSDE1 WIPF1 PRPSAP2 IP6K2 LMBR1 RPP38 BSG
WDR59 STK26 CADM1 SAP30BP IARS2 ASAP1 DNAJC13 DCDC2 BRCA2 RPS21 MSI2 ZHX2 SLC25A29 SH3D19 EIF5B MBOAT7 LRCH3 TPI1 KLHDC10 INVS TRIR EEF1D SUCLA2 MRPS21 FAM168A
THEM6 TRPC1 SLC3A2 KLC1 ARID2 PACS1 BCAS4 ABCC1 SRBD1 ZNF652 PTPRF TRIP12 IP6K1 RPL11 PSMD2 ULK1 ALG8 EIF2AK1 PKIB PPP1R2 PEX14 SLC39A6 RPS23 CAPZB RFX3
PALS2 CIP2A TLE5 AGPAT3 FBL EIF2B2 CCN5 ZCCHC8 UBL4A PPA2 PTBP2 PIKFYVE EIF5 FARS2 LYPD6B MDGA2 FNDC3B SYNGR2 SLC12A2 TUBB DNAJA1 NUCB2 LSG1 GPHN RAB27A
HS6ST3 ZDHHC20 MARK2 DHTKD1 IREB2 CNOT10 STARD13 MTUS1 GLE1 NOLC1 TAF3 PHGDH NUTF2 GEN1 NAP1L1 FAM107B NR2F2 THOC2 NUCKS1 FBXL20 NEDD4L PITPNC1 JOSD1 SSR4 WDR4
TTC1 CDK13 DMXL2 PTPN2 ARHGAP24 SNRPB2 ESR1 SHISA9 HSCB AKAP9 SEC61A1 KRT19 ZNF169 SMARCC2 ATP1B1 RAB35 L2HGDH MAP3K3 ARF1 PDE4D SMIM14 RPS5 ARIH1 RNF213 EEF1A2
SYTL2 PSMB2 SDK2 PDS5B FKBP4 INPP4B KPNB1 BARD1 LNX2 HADHA HSPD1 CYFIP1 RPL29 AK3 RNF115 EEIG1 NKTR CTBP2 SNTB2 CELSR2 PCLAF BCAS3 GPBP1L1 PTRH2 CERS6
NAV1 PSMA4 ATP6V1A AFF4 LATS1 SERBP1 CALR EHMT1 INTS6 TUBD1 AP2S1 FARSA ETF1 PCDH7 SFXN2 SYT1 OAS3 PPP1R13B GOLPH3 ARHGEF26 SET KYNU HDGF CTNND2 PREX1
NARS2 TRIM28 TMED3 AARS1 BLTP1 ABL2 SON GPC6 SLC2A13 ZNF609 FOXRED1 SLC35E2B PCNX4 CD151 PCNT ERRFI1 POLG2 ATP1B3 TMEM248 IL6ST POLDIP2 RHOF WDR44 NFYC SPATS2L
ARPC4-TTLL3 FTH1 GPHRA CA12 MTOR CERS4 ATP6V1F COXFA4 DHX9 RNF103-CHMP3 RAD23B RPS17 CELF1 RBM3 PSMD1 DRG2 KHSRP CLPTM1L MROH1 SLC7A1 EPB41L5 COX4I1 MRPL13 RSL1D1 PARK7
SRPK2 PTGES2 PLOD2 MACF1 DENND4C STC1 TNK2 ARL3 SHROOM3 IFITM3 S100A10 KPNA4 RPSA PPM1D NME1 FLNA NELFCD CCND1 PIP5K1A GAPDH SF3B3 RPS24 CPNE1 VEZF1 SLC19A1
TKT VEZT SP3 SPC24 SGPP1 AGPAT2 KMT2E CHPF IGFBP5 DNMT1 LAPTM4B BAG6 PSMC3 MYOF RBPMS CLIP1 MTHFD1 SLC27A2 PSMB5 NSMCE2 XBP1 ERP44 MAPK3 RPS27 IFT88
PPP1R14B HSP90B1 VPS72 TRIM33 LGALS3BP POTEF SOCS4 ABCA3 DENND4A ZC3H3 IDH2 HSPB1 FBP1 TACC1 ARID5B EPHA6 LARP1 MIA3 DSTYK JAGN1 EMC8 ZDHHC24 DOCK8 FUS MAD1L1
HSD17B10 PFN1 KRT18 UQCRC1 NRDC PSMD6 ATF6 ASAP2 GOLGA8B KDELR1 WDR43 GALNT11 PSMD8 PMF1-BGLAP REV3L COPA H2AC6 TET3 CTDSPL2 LRP1B PRRC2C LARP1B TTF2 INTS1 TRAPPC9
DCPH1 DNM2 RABL6 PSD4 PARD3B SYNCRIP GPC3 NRF1 SRRM2 ATOSA UBE2R2 PHACTR2 SLC5A6 RNPS1 CFAP97D1 RGS6 SPTSSB NEDD4 SLC16A7 COX14 DIAPH2 XYLT2 GATA3 PPP2R5E SH3BGRL
BABAM2 IFI6 BAZ1B PSME4 KRT8 RPS11 PPP3CA SCFD1 GREB1L MARK3 GUK1 SBNO2 TMEM64 SARAF MCM10 SND1 FANCM SCAI SLC44A2 TFAP2A HNRNPH1 PSMC5 UBC RABGAP1L DCAKD
RPL15 IPO4 TET2 SPTAN1 HSP90AB1 DOCK5 ATG4B PPDPF TMPO NEK7 CAPN7 RPS15 INF2 PRKDC DLG1 RPS6KB1 CLDN4 BRD7 PLOD1 ADISSP JTB ADAMTS19 ERC1 NBEAL1 ABCB9
ATP13A1 TRAP1 MYO9B OSBPL8 CEBPZOS ZNF43 NUMB CERS2 HSP90AA1 HELZ SRGAP1 MTCH2 CNOT6 MYL6 MARCHF3 TMED4 PRKX LOC112694756 SNRPD3 TBX2 TECPR2 KDM4B SLC39A11 SLCO3A1 PKM
CUX1 RPL14 TINCR EIF2AK2 OS9 ZBTB46 BRAF ZRANB2 RACK1 NQO1 PLXNA4 AKAP8 GDI2 ATP6V0B ZHX3 BUD23 COL12A1 SCAF4 MACROD2 RSRC1 CYB5B GABRA3 DNMBP NMD3 ACBD3
SIK3 TEX2 SRSF10 ATP5F1D ATAD2B BOP1 TRIM24 SLC30A9 WWP1 UGDH RPLP1 FTSJ3 SLC25A1 SULT2B1 DAND5 KIF21A XIAP NONO TOP2A TRIM37 EPS15L1 TENT4B

Down-regulated or lower (499):
IRS1, GNGT1, MYO1B, BASP1, RBBP6, FDPS, MYO1E, CDYL, LRBA, SPRED2, ABCA12, AK1, NOTCH2, CUEDC1, HSD17B4, SIDT1, MIS18BP1, ZSWIM6, LAMTOR4, TPM1, LYPLA1, TCAF1, CCSER1, SLC38A1, MAP3K9,
CAMTA1, WBP1L, LPGAT1, USP3, SETD2, RAB11FIP1, BRIP1, PRPF38B, THRB, ACTR3, SERPINA3, ENTPD5, KCTD20, MLEC, APOD, RPS19, SMURF1, TAPBP, TLK2, RPL37A, HIPK1, DMTF1, THSD4, DST, TEAD1,
BICDL1, FANCI, RLF, ERCC3, CDK19, KDM5B, ABR, PTPRK, LRP10, PSMA7, KIF5B, TPX2, TNKS2, GTF3C1, EPC2, ATRNL1, SETD3, HS3ST3A1, THRAP3, TPM4, PTGES3, IGF1R, CSE1L, SLC25A21, CLIC4,
UBL3, TXN2, NUDC, CRACD, CALCR, MON2, BTBD7, GTF2F1, NAALADL2, TIAM1, SFMBT1, VTI1A, MGAT5, STK24, AGR2, CLDN3, VPS13C, SPAG9, RANBP17, MAML3, FNDC3A, BDP1, DLGAP5, PAN3, TAF1,
RERG, HIPK2, LIMD1, COL4A5, GCNT1, BTBD9, LRRFIP1, XPO5, SPNS1, MTSS1, GTF3C2, NCOA3, RBL1, HERC4, UBTF, COX6C, PUM1, ZNRF3, SPTBN2, RBM12B, ATP9A, NUDT3, ASPM, ZSWIM5, GSE1,
ACTG1, TMEM120B, MAN2A1, PRKCZ, NCOA2, LUZP1, CACNA1C, TBC1D16, RAD9A, RNF13, SMC4, TFDP2, FRYL, BMPR2, KMT2C, USP47, USP9X, DSCAM, CACNG4, PYGB, ITGB5, TRIP11, DHDDS, VPS13B, SLC4A7,
CAMSAP1, AREG, FMN1, EZH2, CFDP1, PTPRG, NEMF, ASCC3, MGRN1, RNF150, RFX7, VMP1, RPL35A, FOXO1, MTMR12, ADAM10, TPD52, ARL15, XRCC2, MKI67, VTA1, WAPL, ASH1L, SVIL, PPA1,
GCC2, TMEM117, CSTPP1, PDE7A, HECW2, BRWD1, VAV3, NCKAP5, RCC1, ATXN1, NCOR2, ILRUN, PBX1, THOC7, MCM6, ZNF217, TMEM260, TATDN1, FRMD4A, ANKS1B, VPS13D, PTPN1, PHF12, EXOC6B, CNOT11,
AHNAK, FAF1, COX8A, SKIL, JAK1, PCLO, STAG2, BPTF, ARFGEF1, USP14, SSR3, KMT5B, CHURC1, RUSF1, OGA, CDC42BPB, UBN2, FKBP15, GAN, RTN3, ELP2, PLEKHA5, PUM2, NSD1, PLEC,
ANAPC16, ERH, SSR2, ATP8B1, HSPA5, XYLT1, ZFR, CHKA, SPG11, DIP2A, ETNK1, NAP1L4, ZRANB3, PKP4, SMG1, ITGB6, TNRC18, LDLR, GOLGB1, AOPEP, TPM3, RFWD3, SEMA3B, GDNF, SPCS3,
H3-3B, SREBF2, BAZ2B, PLCH1, PSMD14, OXSR1, SMCHD1, ZNF791, ZFHX3, GREB1, SCD, USP32, NCOR1, OBSL1, MLH3, TTC28, USP37, SIL1, PRR11, MAP4K5, COG5, YWHAZ, APPBP2, DSTN, TAMM41,
PPM1L, CLSTN1, MYO5A, MAPK1IP1L, BEX3, RAB31, RAD18, DIP2C, MAGED1, KIF14, SERINC5, ABCA5, FLNB, TMBIM4, PIP4K2A, THEM4, SNX3, ERBB3, NDE1, NRP1, REEP3, STK38, SKA2, NIPBL, ZMYND11,
MAP4K3, ARPC2, CENPF, NRCAM, IMMP2L, LRP11, S100A14, SOX4, PLXDC2, SEPTIN9, PTK2, HELZ2, IQANK1, KIF23, ANKRD11, CAB39, SPOPL, UTRN, LARP4, TSEN2, DHX15, MBD5, MAGI3, GSN, LNPEP,
BTRC, SCUBE2, EIF4G3, MTCL2, EEA1, COX6B1, SYCP2, RSF1, LRMDA, SMARCA4, PARD3, BCAS1, TUBA1A, NHSL1, FOXN3, GALNT10, TLK1, NUMA1, AGTPBP1, MED13L, RPS27A, ZNF730, MYO1D, WWC1, KPNA1,
LITAF, ITPRID2, MLLT10, DEPDC1B, COPE, NTN1, STYXL1, PPP2R3C, LRPPRC, UBR2, MPP7, DDX6, UBR3, SYNE2, UGGT1, CD58, RCOR1, ZMYM5, RPS2, NFATC2IP, RPS6, NRIP1, PDXK, TMEM164, MKLN1,
GNB1, PIK3CB, TGFB2, ATAD2, BAG1, MPG, RPS25, PBX3, SUCO, TMEM165, GRN, ANKS1A, NAA16, TFF1, CTCF, PRLR, IQGAP1, ZNF83, RNF149, MLPH, DCP2, ZFAND6, RAB10, SMYD3, DSPP,
RNASE3, PAWR, ANKRD28, TM7SF2, UBE2D2, GFRA1, WWP2, DOCK1, EVL, NECTIN2, SPTBN1, GNA14, ARSG, EDF1, AFG2A, CTSB, SLC7A2, RYBP, TIMM17B, LDLRAD4, SIN3A, EEIG2, SUPT20H, FBXL17, FGF13,
ZFAND3, HMGN1, PHAX, DNAJB1, CSNK1D, ECPAS, CHD6, ZNF638, CMIP, ZMYND8, ACSL3, ARFGEF3, MDM2, ECD, WDPCP, CKAP5, AIG1, PDSS2, TMSB10, AKAP8L, DENR, ZNF292, DPH6, PHF14, BMP7,
RPL10A, RAB40C, TMOD3, VAPB, RPS6KA5, ARHGAP29, ARHGAP11B, LMNB1, E2F7, ITPR2, AKAP13, BZW2, JUP, HP1BP3, SCAF11, CNOT2, SDK1, RPS14, PRRC2B, PARD6B, TAX1BP1, MAP3K5, ATP5MF, SLC24A3, ATP11C,
HACD3, SERPINA2, SEMA3C, SASH1, NLN, MYO10, STRBP, SUMF1, PICALM, NOS1AP, EIF3H, ERBIN, ARID1B, DAAM1, CHD3, LIN54, SGMS1, TMEM131, TXNIP, FAM13B, ZNF148, OSBPL9, EMSY, TRA2A
